# Diclofenac-10 mg/kg in Corn Oil-Rat-Liver-0.25d

Organism: Rattus norvegicus
Source: Enrichr library DrugMatrix
Set type: genes differentially expressed in rat or human cells and tissues after a compound
Resource: https://ntp.niehs.nih.gov/drugmatrix/

Up-regulated or higher (330):
Ufsp2 Dmgdh Psmg1 P4hb Kdelr1 Phb2 Zfp638 Col18a1 Cd1d1 Cmpk1 Lamtor2 Gys2 Ctsf Ndufs6 Slc25a33 Aadac Ahcy Rps19 Cyp2c22 Ltap1 Dcxr Tmt1a Pigr Rarres2 Cbs
Tfrc Itih4 Polg2 Nrbp2 Ftcd Chpt1 Grpel1 Uox As3mt Atp6v1h Sult1b1 C1s Btf3 Rpl18 Spp2 Acadm H1f0 Ndufa5 Rcl1 Skap2 Tyrobp Tm4sf4 Camk1 Rpl10 Sdf2l1
Ifrd1 Snw1 Chmp5 Upb1 Alcam Acadvl Msrb1 Uxt Mrfap1 Prdx2 Cyp8b1 Guk1 Ghr Glyr1 Ubqln1 Ctsh Hsd3b7 Sar1b Pdia3 Srd5a2 Acaa2 Iars1 Timm8a1 Cxadr Serpina11
C1qc Rps6 Mtarc2 Micos10 Adtrp Retsat Ccl6 Cd302 Tnfrsf9 Ppp1cb Htra1 Icam1 Erap1 Cdv3l1 Vps25 Erlin1 Serpina3c Sc5d Fmo3 Wfdc2 Ilk Nop10 Mal2 Selenof Nedd4
Retreg1 Rab29 C1qb Srsf5 RGD1564906 Cd74 Rida Calm2 Atp5mc1 Hacd2 Pah Ube2b G3bp2 Hnrnpm Tmem256 Psmb4 Srm Degs1 Cxcl1 Vdac2 Ywhah Rpl12 Tfam Tmem126a Nr0b2
Uqcrh Cept1 Ndufb11 Pgam1 Sec11a Ankrd13c Ca3 Krcc1 Mtss1 Hnrnpa1 Ung Cyp17a1 Rnf10 Atp5mf Vps29 Smim7 Bzw1 Col4a1 Rdh16 Mrps35 Peli1 Acsm2 Pxmp4 Adi1 Arg1
Sqor Tmed7 Cmbl Mrps24 Bet1 Mbl1 Timm13 Atp5pb Slc2a2 Arl6ip5 Apcs Urah Rack1 Fem1b Vdac3 Pkdcc Cdc42 Herpud1 Echs1 Creg1 Tomm20 Rps8 Plg S100a9 Cpq
Babam2 Akr1d1 Tspan12 Rpl23 Tram1 Pon1 Hadhb Sult1e1 Rps7-ps20 Farsb Ehhadh Dgat2 Pop5 Rpl10a Csad Smim26 Pgrmc1 Psma6 Cycs Mrpl11 Trir Ivns1abp Bud31 Serpina10 Ostf1
C4bpb Apoa2 Tmem97 Mterf4 Dpys Glrx3 Lrp11 Kynu Enpp2 Txn1 Akr1c14 HSD3B Gdf15 Hspa8 Magt1 Rps5 Ubl4a Spcs3 Atp5mc3 Ndufa10l1 Tprg1l Zc3h15-ps3 Arl1 Csde1 RT1-Da
Prelid1 Ran Rab5if Iah1 Gusb Fn1 Selenow Clk4 Akap4 Hprt1 Scarb1 Bckdhb Etfb Fmo1 Acads Glyatl2 Pdia4 Bsg Nr1i2 Glul Crot Cox7b LOC100912041 UGT1A6 Furin
Zfand6 Hexa Churc1 Mrps28 Ddc Cox5a Hspe1 Acadl Cp Timm10 Slc6a13 Cdo1 Pts Lipc Nit2 Ndufb10 Nedd8 Rps20 Clta Dram2 Capn6 Smpdl3a Stat3 Man1a1 Aif1
Tars1 Hoga1 Zfp354a Timm23 Swi5 Cbr4 Cstb Hbp1 Pfkfb1 Sod1 Pon2 Klf9 Fmo5 Pianp Sephs2 Pmpca Il6r Rbp1 Slc37a4 Txndc15 C9 Plau Slc17a5 Sec22b Npm1
Gck Nupr1 Klf15 Rpl35a Sec11c Scp2 Pttg1ip C5l1 Eef2 Slc25a20 Pck1 Mgst1 Pnp Fam120a Gc Polr2g C4bpa Itpa Mpc1 Cela1 Yipf5 Bola1 Tcp1 Rps10 Hmgb1
LOC120101643 Ccl22 Tmem14c Acad8 Tpp1

Down-regulated or lower (270):
Vkorc1, Cyp1a2, Aox1, Ppp4r3a, Ninj1, Wbp2, Selenop, Psmb7, Usp18, Cyp2c6, Mgat3, Akr7a3, Lman1, Ces1c, Rps15, Ammecr1l, Slc25a25, Rbm25l1, Gclm, Abcc6, Acly, RGD1565157, Zfp36, Fzd5, Adh1c,
Wbp1l, Cyp3a18, Chst10, Cyp7a1, Prodh2, Asgr2, Cyp2e1, Asgr1, Ndufs2, Nsdhl, Ephx2, Med1, SULT1C1, Fgb, Bri3, Tmbim6, Alad, Pacc1, Slco2b1, Slpi, Clu, Pfdn5, Itih3, Eef1b2, Pold4,
Acss2, Hectd1, Slc16a1, Nfe2l2, Rps17, Galnt2, Hmgcs1, Eif5b-ps1, LOC120102456, Bach1, Hacl1, Nit1, Cfi, Fibp, Vmp1, Vtn, Smad5, Inhbe, Asic3, Tpt1, Gucy1b2, Ephx1, Amfr, Larp7, Cideb,
Ldhal1, Mrps5, Slc10a1, Fetub, Ndufa3, Rpl6, Tsc22d1, Gne, Cyp2a2, Lgals8, Lypla2, Cnn3, Ppm1f, Abat, Shmt2, Sert1, Cyp2f4, Mag, Slc25a30, Enpep, Capn15, Ppp1r3c, Nme2, Gsr, Dhrs1,
Kmt2b, Acsl1, Rnase4, G0s2, Araf, Rai14, Kcna2, Acox2, Rbbp7, Pgap6, Mrps23, Dusp2, Psma4, Gbe1, Smap2, Ywhag, Pklr, Hmga2, Clpx, Avpr1a, Inmt, Perp, Hp, Katnbl1, Cyp3a23-3a1,
Pemt, Mvd, Cth, Cxcl12, Aldh3a2, Map2k5, Depp1, Pabir1, Esd, Aadat, S100b, Serpina3n, Tmem53, Manf, Hmgn1, Haao, Mrnip, Ndufv2, Hao2, Grhpr, Ugp2, Ivd, Adra1b, Apoa1, Hrg,
Cdh1, Ndufs7, Stac3, Khk, Rbm8a, Tmem205, Tacr1, Mmp2, Fbxw5, Ghdc, Slc38a3, Fasn, Ugt2b15, Zfp36l1, Sdf4, Scn4a, Bkgd, Tnf, Ugdh, Cpeb4, Xirp1, Anapc11, Rps3a, Serpina3m, Fads1,
Uqcrc2, Shfl, Apoe, CES5, Rfc1, Tusc3, Pecr, C7h8orf82, Atp5f1a, Popdc2, Mtdh, Anp32a, Mcee, Cyp2c11, Cyp51, Rpl39, Tmem176a, Lhpp, Osgin1, F10, Rdh7, Hsd17b2, Gckr, Hnrnpk, Slc7a9,
Alb, Gstm1, Gsta3, Banf1, Lrp1, Abcb11, Srd5a1, Tln2, Faap24, Sdc2, Tgm2, Zfhx4, Abtb2, Gsta2, Akr1a1, Gnmt, Fth1, Cyb5a, Gstt3, Mif, Kank1, Apoc1, Ddx6, Dlc1, Cdc50a, Ndufb8,
Tmem147, Fbxo9, Adora3, Adh4, Fam162a, Hhex, Prph, Prdx1, Nrep, Tst, Mxd4, Vegfa, Slc22a18, Gadd45a, Amacr, Nlgn2, Tubb4b, Dapk1, Cyp4f6, Pcbp1, Nfib, Myd88, Glod5, RGD1561181, Dnajc3,
G6pc1, Auh, Cavin3, Ibsp, Oaf, Rrp7a, Serpini2, Prdx4, Azgp1, Dusp7, Id2, Eif4e2, Nptxr, Sigmar1, Vps51, Ldha, Insig2, Fabp1, Ctsc
